Gene list: MGS910 Murine age6wk skel muscle high fat diet v WT E-BAIR-11
Species: Mus musculus
Database: Enrichr library SysMyo Muscle Gene Sets
Study: E-BAIR-11
Set type: genes differentially expressed in disease samples or models against controls
Resource: http://sys-myo.rhcloud.com/

Down-regulated or lower (87):
Abhd6, Acacb, Adipor2, Adss1, Arhgef5, Asl, B4galt1, Ccar1, Cdkal1, Cdo1, Cidec, Cnbd2, Cnksr1, Cth, Cyp2e1, Dag1, Des, Doc2b, Gpt, Dusp7, Ece1, Fbxo2, Fdft1, Fitm2, Flnc,
Foxo1, Gamt, Glul, Got1, Gpx3, Herpud1, Irs1, Klf15, Gck, Mapkapk2, Mapkapk3, Morn4, Mrap, Mt1, Mylk2, Mypn, Ninj1, Nnmt, Sf1, Nt5c3, Nudt16, Pacsin3, Pex16, Phlda3, Pi4k2a,
Pik3r1, Plin3, Plin4, Pnck, Pnpla2, Ppara, Prkaa2, Prkca, Ptp4a3, Rapgef1, Retn, Rilp, Rilpl1, Rnf114, Rnf144b, Rora, Rorc, Samd4, Scd1, Shmt1, Slc25a28, Slc25a47, Slc2a4, Slc7a8, Snai3,
Sorbs3, Spns2, Srsf1, Tacc2, Tfdp2, Tmco4, Tmem120b, Tmem37, Trabd, Trib1, Ugp2, Wbp1l
